Organism: Homo sapiens
Source: Enrichr library LINCS L1000 Chem Pert
Set type: genes differentially expressed after treatment with a drug or compound
Resource: https://clue.io/

Up-regulated or higher (19):
- ADCY2 (adenylate cyclase 2)
- DENND3 (DENN domain containing 3)
- EN1 (engrailed homeobox 1)
- IGSF3 (immunoglobulin superfamily member 3)
- IL22RA1 (interleukin 22 receptor subunit alpha 1)
- INF2 (inverted formin 2)
- ING1 (inhibitor of growth family member 1)
- INTS9 (integrator complex subunit 9)
- LOX (lysyl oxidase)
- MAP2K2 (mitogen-activated protein kinase kinase 2)
- MEIS3P1 (Meis homeobox 3 pseudogene 1)
- MT1G (metallothionein 1G)
- MTCL1 (microtubule crosslinking factor 1)
- MTMR7 (myotubularin related protein 7)
- NBR1 (NBR1 autophagy cargo receptor)
- NCR3 (natural cytotoxicity triggering receptor 3)
- NRP1 (neuropilin 1)
- PCLAF (PCNA clamp associated factor)
- TBC1D1 (TBC1 domain family member 1)

Down-regulated or lower (8):
- ASGR2 (asialoglycoprotein receptor 2)
- ASPH (aspartate beta-hydroxylase)
- BTC (betacellulin)
- CAPZA2 (capping actin protein of muscle Z-line subunit alpha 2)
- CCNH (cyclin H)
- DNAI2 (dynein axonemal intermediate chain 2)
- ESS2 (ess-2 spliceosome associated protein)
- NALF2 (NALCN channel auxiliary factor 2)

Set: CPC020 A375 6H-disopyramide phosphate-10.0
